# Gallic acid (hydrate)_LS 180

Organism: Homo sapiens
Source: Harmonizome dataset Tahoe Therapeutics Tahoe 100M Perturbation Atlas
Set type: drug perturbation
Association: gene-drug perturbation associations by differential expression of gene following drug perturbation
Measurement: gene expression by RNA-seq

Gallic acid (hydrate) perturbation in LS 180 cell line (Tahoe Therapeutics)

Increased expression (100):
- RPS12 (ribosomal protein S12)
- RPS2 (ribosomal protein S2)
- RPL26 (ribosomal protein L26)
- SLC12A2 (solute carrier family 12 member 2)
- RPS3 (ribosomal protein S3)
- RPS19 (ribosomal protein S19)
- NPM1 (nucleophosmin 1)
- RPL23 (ribosomal protein L23)
- RPS8 (ribosomal protein S8)
- RPL37A (ribosomal protein L37a)
- FTL (ferritin light chain)
- RPL31 (ribosomal protein L31)
- RPS6 (ribosomal protein S6)
- RPL36 (ribosomal protein L36)
- RPL12 (ribosomal protein L12)
- PTMA (prothymosin alpha)
- B2M (beta-2-microglobulin)
- RPL9 (ribosomal protein L9)
- CTNNB1 (catenin beta 1)
- HSP90AB1 (heat shock protein 90 alpha family class B member 1)
- RPL7 (ribosomal protein L7)
- RPLP2 (ribosomal protein lateral stalk subunit P2)
- RPL18 (ribosomal protein L18)
- RPS27 (ribosomal protein S27)
- DSPP (dentin sialophosphoprotein)
- AREG (amphiregulin)
- RPL21 (ribosomal protein L21)
- RPS17 (ribosomal protein S17)
- RPS27A (ribosomal protein S27a)
- HSP90B1 (heat shock protein 90 beta family member 1)
- RPL19 (ribosomal protein L19)
- UQCRB (ubiquinol-cytochrome c reductase binding protein)
- EREG (epiregulin)
- EIF1 (eukaryotic translation initiation factor 1)
- RPL11 (ribosomal protein L11)
- RPL17-C18orf32 (RPL17-C18orf32 readthrough)
- TPT1 (tumor protein, translationally-controlled 1)
- RBM39 (RNA binding motif protein 39)
- PRRC2C (proline rich coiled-coil 2C)
- NR4A2 (nuclear receptor subfamily 4 group A member 2)
- EIF3A (eukaryotic translation initiation factor 3 subunit A)
- RPL36A (ribosomal protein L36a)
- UBE2B (ubiquitin conjugating enzyme E2 B)
- SET (SET nuclear proto-oncogene)
- S100P (S100 calcium binding protein P)
- EZR (ezrin)
- ARHGAP5 (Rho GTPase activating protein 5)
- MT2A (metallothionein 2A)
- RPS26 (ribosomal protein S26)
- ZFAND3 (zinc finger AN1-type containing 3)
- NAP1L1 (nucleosome assembly protein 1 like 1)
- PDZD8 (PDZ domain containing 8)
- HNRNPH1 (heterogeneous nuclear ribonucleoprotein H1)
- APP (amyloid beta precursor protein)
- RPS14 (ribosomal protein S14)
- CALM1 (calmodulin 1)
- CSNK1A1 (casein kinase 1 alpha 1)
- NKD1 (NKD inhibitor of Wnt signaling pathway 1)
- RPS29 (ribosomal protein S29)
- KTN1 (kinectin 1)
- CEMIP (cell migration inducing hyaluronidase 1)
- KCNK1 (potassium two pore domain channel subfamily K member 1)
- TXNIP (thioredoxin interacting protein)
- ARL15 (ARF like GTPase 15)
- TGFBR2 (transforming growth factor beta receptor 2)
- NFAT5 (nuclear factor of activated T cells 5)
- PUM1 (pumilio RNA binding family member 1)
- SPTBN1 (spectrin beta, non-erythrocytic 1)
- PNISR (PNN interacting serine and arginine rich protein)
- ERRFI1 (ERBB receptor feedback inhibitor 1)
- RPS7 (ribosomal protein S7)
- ATF4 (activating transcription factor 4)
- RPL7A (ribosomal protein L7a)
- ETS2 (ETS proto-oncogene 2, transcription factor)
- PDIA4 (protein disulfide isomerase family A member 4)
- EIF4A2 (eukaryotic translation initiation factor 4A2)
- CALM2 (calmodulin 2)
- SRRM2 (serine/arginine repetitive matrix 2)
- PNN (pinin, desmosome associated protein)
- NDRG1 (N-myc downstream regulated 1)
- RPS25 (ribosomal protein S25)
- GOLGA4 (golgin A4)
- TOP1 (DNA topoisomerase I)
- BNIP3 (BCL2 interacting protein 3)
- LGR4 (leucine rich repeat containing G protein-coupled receptor 4)
- HSPA5 (heat shock protein family A (Hsp70) member 5)
- EEF1A1 (eukaryotic translation elongation factor 1 alpha 1)
- KIF5B (kinesin family member 5B)
- NR4A1 (nuclear receptor subfamily 4 group A member 1)
- KMT2C (lysine methyltransferase 2C)
- TGFBR3 (transforming growth factor beta receptor 3)
- RPS16 (ribosomal protein S16)
- UBE2H (ubiquitin conjugating enzyme E2 H)
- RPS18 (ribosomal protein S18)
- TMF1 (TATA element modulatory factor 1)
- AFDN (afadin, adherens junction formation factor)
- CHD1 (chromodomain helicase DNA binding protein 1)
- LMO7 (LIM domain 7)
- RPS13 (ribosomal protein S13)
- MUC13 (mucin 13, cell surface associated)

Decreased expression (100):
- NPSR1 (neuropeptide S receptor 1)
- GAPDH (glyceraldehyde-3-phosphate dehydrogenase)
- MUC6 (mucin 6, oligomeric mucus/gel-forming (gene/pseudogene))
- FTH1 (ferritin heavy chain 1)
- MUC5AC (mucin 5AC, oligomeric mucus/gel-forming)
- ACTG1 (actin gamma 1)
- PHLDA1 (pleckstrin homology like domain family A member 1)
- KRT8 (keratin 8)
- VCL (vinculin)
- ANXA2 (annexin A2)
- KRT18 (keratin 18)
- CD55 (CD55 molecule (Cromer blood group))
- PABPC1 (poly(A) binding protein cytoplasmic 1)
- ACTN4 (actinin alpha 4)
- NALF1 (NALCN channel auxiliary factor 1)
- BCAT1 (branched chain amino acid transaminase 1)
- S100A6 (S100 calcium binding protein A6)
- POTEF (POTE ankyrin domain family member F)
- HMGA1 (high mobility group AT-hook 1)
- GMDS (GDP-mannose 4,6-dehydratase)
- HSPD1 (heat shock protein family D (Hsp60) member 1)
- LAMA4 (laminin subunit alpha 4)
- CCND1 (cyclin D1)
- MUC17 (mucin 17, cell surface associated)
- HMGB1 (high mobility group box 1)
- GBE1 (1,4-alpha-glucan branching enzyme 1)
- PITPNC1 (phosphatidylinositol transfer protein cytoplasmic 1)
- SLCO1B3 (solute carrier organic anion transporter family member 1B3)
- TFF1 (trefoil factor 1)
- ANTXR2 (ANTXR cell adhesion molecule 2)
- GPHN (gephyrin)
- DEK (DEK proto-oncogene)
- SLC2A1 (solute carrier family 2 member 1)
- CALB1 (calbindin 1)
- GRIN2B (glutamate ionotropic receptor NMDA type subunit 2B)
- SLC35F3 (solute carrier family 35 member F3)
- ITGA6 (integrin subunit alpha 6)
- DENND1A (DENN domain containing 1A)
- GREB1L (GREB1 like retinoic acid receptor coactivator)
- LOC112694756 (uncharaterized LOC112694756)
- EGR1 (early growth response 1)
- PDLIM5 (PDZ and LIM domain 5)
- MUC2 (mucin 2, oligomeric mucus/gel-forming)
- AGR2 (anterior gradient 2, protein disulphide isomerase family member)
- KLK10 (kallikrein related peptidase 10)
- GRB10 (growth factor receptor bound protein 10)
- ESYT2 (extended synaptotagmin 2)
- GCC2 (GRIP and coiled-coil domain containing 2)
- EXT1 (exostosin glycosyltransferase 1)
- KPNB1 (karyopherin subunit beta 1)
- TUBA1B (tubulin alpha 1b)
- KRT19 (keratin 19)
- TUBB (tubulin beta class I)
- S100A10 (S100 calcium binding protein A10)
- SNX9 (sorting nexin 9)
- MUC5B (mucin 5B, oligomeric mucus/gel-forming)
- HSP90AA1 (heat shock protein 90 alpha family class A member 1)
- IER3 (immediate early response 3)
- AGAP1 (ArfGAP with GTPase domain, ankyrin repeat and PH domain 1)
- PERP (p53 apoptosis effector related to PMP22)
- ITGB4 (integrin subunit beta 4)
- ARHGAP6 (Rho GTPase activating protein 6)
- KDM4C (lysine demethylase 4C)
- FLNB (filamin B)
- IBTK (inhibitor of Bruton tyrosine kinase)
- MAML2 (mastermind like transcriptional coactivator 2)
- TFF3 (trefoil factor 3)
- PIGR (polymeric immunoglobulin receptor)
- MSI2 (musashi RNA binding protein 2)
- TAS2R14 (taste 2 receptor member 14)
- RPL8 (ribosomal protein L8)
- ATP5F1B (ATP synthase F1 subunit beta)
- P4HB (prolyl 4-hydroxylase subunit beta)
- CEACAM5 (CEA cell adhesion molecule 5)
- RPS6KA5 (ribosomal protein S6 kinase A5)
- RAP1B (RAP1B, member of RAS oncogene family)
- CEACAM6 (CEA cell adhesion molecule 6)
- ATP1A4 (ATPase Na+/K+ transporting subunit alpha 4)
- MYH14 (myosin heavy chain 14)
- ECT2 (epithelial cell transforming 2)
- LSAMP (limbic system associated membrane protein)
- HECTD1 (HECT domain E3 ubiquitin protein ligase 1)
- NBAS (NBAS subunit of NRZ tethering complex)
- FOSL1 (FOS like 1, AP-1 transcription factor subunit)
- FBXW7 (F-box and WD repeat domain containing 7)
- ARHGAP32 (Rho GTPase activating protein 32)
- PTPRB (protein tyrosine phosphatase receptor type B)
- ABLIM1 (actin binding LIM protein 1)
- SH3D19 (SH3 domain containing 19)
- DLG1 (discs large MAGUK scaffold protein 1)
- PPP3CA (protein phosphatase 3 catalytic subunit alpha)
- SORBS2 (sorbin and SH3 domain containing 2)
- FUT8 (fucosyltransferase 8)
- RALGPS2 (Ral GEF with PH domain and SH3 binding motif 2)
- PTPRR (protein tyrosine phosphatase receptor type R)
- PALLD (palladin, cytoskeletal associated protein)
- SERPINB1 (serpin family B member 1)
- ALCAM (activated leukocyte cell adhesion molecule)
- ATP2A2 (ATPase sarcoplasmic/endoplasmic reticulum Ca2+ transporting 2)
- FERMT1 (FERM domain containing kindlin 1)
